# Posaconazole_CHP-212

Organism: Homo sapiens
Source: Harmonizome dataset Tahoe Therapeutics Tahoe 100M Perturbation Atlas
Set type: drug perturbation
Association: gene-drug perturbation associations by differential expression of gene following drug perturbation
Measurement: gene expression by RNA-seq

Posaconazole perturbation in CHP-212 cell line (Tahoe Therapeutics)

Increased expression (100):
LSAMP, FMN1, DST, MEIS2, NRG1, GBE1, SOS1, PRKCA, FAM13A, TLE4, GULP1, PTPRD, CDH10, RBMS3, MEF2A, SPTBN1, UBR5, NALF1, LINGO2, SMYD3, ZBTB20, SREBF2, ADARB1, RNF213, PRKD1,
HELZ, MSI2, YEATS2, LIMCH1, CENPF, FNBP1, ITPRID2, ANTXR1, SCN9A, ADGRG6, NRIP1, SLITRK6, CADM1, DPH6, SLC6A6, AKT3, LPIN1, DSCAM, RAD51B, THSD4, BAZ2B, TCF7L2, VCL, MAML2, PCDH9,
FNDC3B, CHD9, TET2, HIVEP2, PSD3, AHR, TMTC2, SYT1, SLC8A1, ZNF638, CPED1, PTPRM, ASPM, NAMPT, SMAD3, FRMD4A, EXT1, PLEKHA5, ST6GALNAC3, LGR5, ARHGAP9, PTPRK, ZSWIM6, CTNNB1, KDM4C,
LRFN5, TRIO, NREP, STARD4, ROBO2, ADGRB3, MYO6, MYH9, RFX7, IGF1R, LPP, ESYT2, AUTS2, BPTF, PGK1, MDM2, COL3A1, EEF1A1, PBX1, NCOR2, DYNC2H1, COL4A2, NCOA7, RBMS1, PLCB1

Decreased expression (100):
GAPDH, DDX1, VIM, PTMA, RPS6, IGF2, ACTG1, HSP90B1, HSPA5, RPLP1, TPT1, HSP90AA1, RPS24, HSP90AB1, RPL35A, FTL, COL1A1, RPL34, RPS19, RPLP0, P4HB, RPL28, HILPDA, RPL11, TMSB10,
TOMM20, RPS14, RPS16, RPL38, RPL23, RPS8, POTEF, ACBD3, RPL19, RPS25, VDAC1, S100A6, IER3, RPS3, KTN1, GNAS, RPL32, RPL26, RPS27, NUCKS1, GOLGA4, RPL9, RPS23, ANXA2, LMNA,
RPL12, PKM, SPARC, ARID4B, EIF5B, RPS11, RPLP2, RPL36A, DSTN, RPS29, PRPF40A, RPL31, PABPC1, CCND1, PFN1, EIF1, RPS5, RPL36, RPL13A, COPA, SERPINE1, S100A10, HMGA1, KHDRBS1, RPL37,
RACK1, GATAD2B, PA2G4, BICD1, RBM25, FTH1, S100A9, RTN4, ARPC2, RPS17, RPL5, LDHB, KPNB1, FBL, USP3, RPS13, NME2, LOC102724023, NAP1L1, ZC3H15, H3-3B, TOP1, SLMAP, RPS12, RPL37A
